# Trientine

Organism: Homo sapiens
Source: Enrichr library LINCS L1000 Chem Pert Consensus Sigs
Set type: genes differentially expressed after treatment with a drug or compound
Resource: https://maayanlab.cloud/sigcom-lincs/#/Download

Up-regulated or higher (247):
PDE4B, NETO2, SERPINE2, OBSL1, TMEM164, KRT7, PMM2, TFPI2, NAT1, KRT18, FEN1, STARD13, CES1, ATP1A2, PPP1R1A, BHLHE41, MT1F, SLC38A1, KMO, NCAPD3, CLU, PEX11A, CHSY1, HLA-DPB1, CFI,
AK4, HLA-DQB1, CSPG5, NR4A2, MT1M, TTC39A, POGLUT2, MEIS2, AIFM1, CASP4, GTSE1, GGT1, MMP2, TEAD4, SRC, CDH2, ADAMTS1, NQO1, ITPR1, EREG, MET, FXYD5, ATP6V0E2, KIF14, EGR2,
ESF1, PDE4A, CEP170, PLK1, EGLN3, TM4SF1, MAGEA3, LSM8, PRKCQ, MAMLD1, CD69, EMP3, ZYX, AK1, MN1, GNA15, APOBEC3G, SIRT3, ACIN1, COL5A2, PARVB, NOS3, MELK, GZMK, CPD,
SPP1, ANK3, ASPH, SLC4A4, MT1E, PIR, SIGMAR1, SUV39H1, TGFB3, PUDP, RYR1, ASPM, ANO1, CX3CR1, CAV2, IGFBP6, TXNDC9, CPT1A, UCHL5, SLC35D1, CARD10, GNG11, TPBG, SLC39A6, HOMER1,
LRRN3, CITED2, PLAAT3, SLC7A11, EPHB2, NRIP3, IL32, NXT2, ADCY1, SOAT1, NUDT9, FTO, RAB20, MXRA7, ERBB4, IFI30, LBP, DHRS2, COL1A2, PLIN1, GOLGA8A, CSGALNACT1, TRIP6, MDK, PRKAR2B,
IL27RA, SERPINB2, MAD2L1, TIMP1, RBP4, TPD52L1, PON2, PPARG, JMJD6, RAD51AP1, DTL, MTMR2, CCND1, AGPAT5, MOK, DUSP2, LSM7, PTPN4, PTHLH, STEAP3, TYMP, RANBP1, CFH, COTL1, HCLS1,
ITM2A, ITK, RRM2, HOXB7, CAPN1, MUC1, PSMD5, VTCN1, LPXN, TNFRSF25, ID4, SPON1, PAXIP1, P3H2, IL2RB, ABCC4, DGKD, SNAP25, LGALS1, TNIK, ADI1, SNX10, IQGAP2, RBPMS, CD151,
CAPN2, VCAN, HYOU1, SLC39A8, CHMP6, MRPS30, CRTC3, COL9A3, FOSL2, UCHL1, BIN1, MSN, LSM5, AGT, CALR, NNMT, PLPP2, AXL, NFKB2, TRIB3, ADARB1, TIGAR, CA2, APOBEC3B, GPR183,
PROS1, ISOC1, RBP1, POSTN, RAC2, LTBP3, PRPF4, AP1S2, PFKFB3, PMP22, SPC25, BRMS1, OXA1L, CCL19, FHOD1, DLD, PPFIA1, DHRS3, AREG, PBK, ELOVL2, SH2D2A, RGS1, HIP1, RPL10,
ATP2B1, IDE, PRF1, SMC1A, ALOX5, ISYNA1, SCNN1A, NACC2, PYROXD1, ADAM12, FOLR1, GLDC, NES, KDM6A, TNC, MYOF, HIC2, TMEM87A, AKAP12, SLC35G2, SAMSN1, CAVIN3

Down-regulated or lower (247):
INSM1, OSBPL10, GNAI1, CYP4F3, CNN3, PLXNC1, MARCKS, GLO1, MAN1C1, IL13RA2, CLDN3, TCN1, KLF11, PPP1CC, CCNG1, CXCL8, EPHA2, RHCG, WLS, CD19, ZSCAN18, PLK2, STUB1, DYSF, SWAP70,
PLPP3, ARHGEF3, MZB1, SLC38A2, MAPKAPK2, CXCR2, PGAM1, SLC6A14, EDNRB, RPS4Y1, TSPYL5, MTCH1, CCN1, DEK, MAN1A1, CEACAM5, ATP6V1D, CXCL1, CUTA, STAP1, DKK1, KRT13, TUBB2A, ZFP36L2, USP25,
CDV3, S100P, EPHB3, ARG1, DSP, SQSTM1, AOX1, MRPS16, S100A8, HSPA2, TSPAN8, TXNIP, OARD1, COX7A2L, RPL5, CTSH, NFATC3, TMEM131L, KLK11, RRAGD, BMP7, CRISP3, CLINT1, EPYC, RAB11FIP1,
RBPJ, NUTF2, ZFP36L1, MAP7, CD163, NEBL, CD82, FGF9, MS4A1, KDM5D, SELENOP, RAD23B, CHRNA3, EIF1, MUC5B, CXCL5, RETREG1, COL8A1, TNFRSF21, TMEM59, CRCT1, GNAS, PNRC1, MEA1, GTF3A,
OLFML2A, SPINT2, CXCL3, CREB3L1, PID1, DLK1, ALDH3A2, CEACAM6, ISCU, IKZF1, CIAO3, RAP2A, HEBP2, CD1B, BPI, ESR1, POU2AF1, CD79A, SERPINB5, IGFBP4, CCNB1, NOTCH3, PAPSS1, KLK13, SNAI2,
CAMP, PDGFRA, JAG1, CD59, RAC1, PDIA3, GABRP, CSNK2B, SST, CXCR5, CXCL2, KLF4, ITGAE, TIMP3, KLK10, VNN1, CLGN, NELFE, HSPA1A, IGFBP5, LDLRAD4, KLF5, MMP9, BMP4, KDR,
ASCL1, NCAM1, S100A12, BBX, HSD17B11, GAPDH, GJA1, ANGPTL2, KRT23, CLIC5, CNPY3, ARHGAP29, EHD3, PTX3, ADGRF5, YME1L1, LIPG, MBP, CALM3, QPCT, HMOX1, CEACAM8, CLC, NUPR1, CD36,
IFI27, PECR, SYT17, S100A14, RFTN1, ENPP4, OLFM4, LITAF, EIF3I, ATP6V0A4, PALLD, RPS16, KRT19, DEFA4, EIF1AY, HLA-B, RGCC, DNAJB6, PRG2, S100A9, IFI6, DNAJB9, CD1E, LGALS4, MAP4K5,
NFKBIE, CD40, GPX3, NUAK1, LCN2, TOP1, E2F2, VNN2, FCGR3B, HSPG2, ZNF91, SCN3A, BANK1, CLDN7, SLIT3, TNIP1, BTG1, ITM2B, CALML3, COL2A1, P2RX5, MYL12B, EIF4A2, AQP1, PEX6,
SERINC5, CCN2, NOTCH1, ATF4, CST1, TIMP2, AQP3, EFHD1, SERF2, CLEC3B, PLCL1, STAB1, ECM1, REXO2, MGMT, PELI1, MORF4L1, RIOK3, CNBP, CHIC2, MYLK, FDPS
